# CRCGN014_HEPG2_3H:B08

Organism: Homo sapiens
Source: Harmonizome dataset Carcinogenome Chemical Perturbation Carcinogenicity Signatures
Set type: small molecule perturbation
Association: gene-small molecule perturbation associations by differential expression of gene following small molecule perturbation
Measurement: gene expression by L1000 assay

tamoxifen 20.58 um perturbation at 3 h in HEPG2 (Carcinogenome)

Increased expression (1000):
DDIT4, RELB, P4HTM, NFKBIA, NR3C1, PRKCH, MICALL1, MYLK, KIFBP, SLC27A3, EGR1, CASP2, SKIC8, MAMLD1, CEP57, BEX4, HSPA1A, ATP11B, DFFA, TRIM13, CEBPD, ETS1, RFNG, THSD4, GADD45B,
PTGS2, FOS, ITFG1, PRRG3, VPS28, FUT1, UBE2L6, CHIT1, TGFB3, HMGCR, RASL12, GABRD, SFTPB, RTN2, LHX3, DFFB, GPATCH2L, NUDT9, EED, N4BP3, H2BC21, NFKBIE, ABCC8, NIT1, ZNF557,
SIGLEC9, IGFBP3, LMAN1L, HPSE, ZNF7, NAB2, WFS1, DNAJB5, CA3, LOC102724023, SIRT3, IFNAR1, MMP13, ZNF250, G6PC2, SPARC, ACVRL1, DENND3, SCN1B, MTFR1, IQSEC2, TNKS2, CLEC4E, KCNA1, MMP2,
IL1B, SCHIP1, KIR3DL1, MAP3K7CL, MBOAT7, TMEM265, CCDC85B, KIRREL1, PTPRN, ZFR2, EHD2, CBR1, ATF3, SALL2, GJA3, PDE1B, PMM2, BNC1, HRH2, ZSCAN9, EFR3B, GABRQ, RFPL3, PIK3R5, TCEAL2,
STX4, NXPH3, IFNA7, TRAPPC13, MCHR1, UBQLN2, GHRHR, SLC22A13, ING4, MYOZ3, DYRK3, PIK3CA, CLSTN3, CIAO3, TNFSF8, KERA, ZNF623, FHIT, RGCC, TCL1B, GNG13, TRAPPC6A, JAG2, RNF25, SOCS2,
NR1H2, PPP1R13B, DNM1, PDE9A, ADORA2A, PTN, PAX1, FICD, GHRH, EPHB1, DNMT3A, ANKRD34C, PPP1R16B, APOL5, NFKB2, HSPB6, LDOC1, AGPAT4, EML3, GHR, RHBDF1, RIPK1, ZNF629, CAPN11, SLC20A2,
TRPV5, ZCCHC10, ATP2B1, PDE6B, TBXA2R, ZSCAN16, HSPB3, GRAPL, WNT6, MYOZ1, CYRIA, ASB1, TRIM46, CHRM2, ZKSCAN4, HOXB1, GPR132, CYTH2, EMSY, TIE1, GJA5, HYI, NOTCH1, TSC22D1, ANKRD49,
FCHO1, CPLANE1, ZNF16, OR10H3, CNNM4, GYPC, SCG2, TRHR, RAMP2, MN1, WNT7B, POLR3C, TSC22D3, GABRR1, ALOX15B, ILF2, TCEA2, JUN, CLDN9, TIMP2, KCNA10, COLEC10, FRAS1, JCAD, PTK2B,
SOX18, USP7, CD200R1, CASD1, RORC, SV2A, ADAM20, CDON, TNFAIP8L2-SCNM1, CRIP2, OR5I1, CCNH, P2RX7, TMEM39A, RIC3, TCF7L1, SIRT1, ITGA5, NR5A1, BCAM, FGF14, KCNIP2, ONECUT1, GUCY2F, PLAC1,
HCN4, GABRA4, CYP17A1, IGSF1, CRYGA, EPHA4, DAGLA, ALAS1, RNF115, PCDHB1, KIR2DL4, PIK3IP1, INKA2, PTK2, MOCS1, PRELP, NEUROD1, JRKL, INHA, EIF3L, SNTB2, CALCRL, SLC27A6, SBNO2, SEMA7A,
SETMAR, MMRN2, TRPS1, SLC4A3, POLM, LIMD2, PHKG1, EDN1, TPD52L2, IL3RA, VTCN1, COQ8A, KRT36, CIRSR, GPALPP1, TBX4, CACNA1F, FNTA, EPCIP, RLN2, MTMR11, KIR3DL2, CRHR2, SAR1B, MED22,
DEAF1, PRX, EFCC1, CERT1, PRLH, P2RY4, RIMS1, PCDH12, TRIM21, MC5R, HTR1F, MAPK12, MED17, FN3K, CHAC1, PRR3, TAS2R4, MYH7, RPS6KA5, DNASE1L2, TRIM62, TBX5, MRPL9, BEST2, SYNDIG1,
IL22, APOBR, KIR2DS4, ARRB2, EYA3, ZNF140, POM121L2, FBXO40, CD9, KISS1, ANKRD2, CDC42EP3, CGRRF1, ERN1, ATG10, TP53BP2, FOXE3, PCK1, SLCO3A1, IL36RN, KIR3DL3, CA7, GGTLC1, CALY, PER1,
SCARF1, WNT7A, FFAR3, CHRNA9, OPRPN, SSTR3, TMPRSS6, BEX3, MYO16, SGCG, PRAMEF10, MTMR10, ARHGEF17, TNNT3, INSIG1, NIPSNAP2, CDC50B, GAST, PPL, PRDM14, H2AC7, PTPN7, NACAD, PPP2R3A, SOX2,
ZIC4, ZNF34, DOK5, CETN1, BUB1B, PCDHA2, NTN1, HHLA1, HRK, LOC102725023, PRKAG2, NPAP1, CASQ1, SCARA3, TMEM158, THNSL2, PTPRE, ACR, HCFC1R1, SPARCL1, PLEKHF1, PGLYRP4, ADTRP, CST8, GIMAP6,
CAMK1G, HYDIN, ARPIN-AP3S2, ARMCX5-GPRASP2, SMNDC1, GALR1, APOL3, ST18, DCAF4, EMILIN2, ST6GALNAC5, CCL2, GPER1, FBXL12, UBTD1, LYZL6, GRIK3, OPRD1, RBFOX2, CEP41, GNRH1, INPP5J, DNAJA2, CRYBA4, ZNF132,
CHRM5, CAMTA2, CSGALNACT1, MED4, SUCLA2, MAGI2, MAP7D1, OR2C1, ICAM5, ZNF835, SLN, KIR2DS2, SEMA5A, LINS1, MYOM1, ALDH3B2, KIF22, PCDHA6, P2RX6, MYO3A, DKK3, HSD17B1, FAM131B, CCDC33, ACVR1,
EMCN, TNFSF15, SCG5, SMARCD3, ZNF221, POU6F2, GNAZ, MYBL1, H2AP, PARP8, FAM246A, DHRS12, AP3B2, TSHB, PRDM5, CDH6, RPS6KA6, KCNJ5, DHRS3, TDRKH, RBPJL, LAP3, MAFF, TRIM2, PI15,
ARSF, TNFSF14, CRLF2, CCNE2, PTPN9, ADCYAP1, GPRASP1, CSRNP2, GRIK4, MMP15, GPR6, SARM1, IL36G, DPF3, IQSEC3, CACNA1H, CCKAR, ANKH, BET1, COL9A1, INTS14, PTPRC, KCNS3, FRZB, SLC52A1,
LARP6, IL4R, HDAC9, CDK20, DEPP1, POMC, ZP2, PPP2R2B, NOTCH4, SLC16A8, TINF2, TTI2, OR1A2, FEM1C, FBXO17, SLC1A3, ZNF467, PPP1R1A, KRT37, TRPC7, TRIM5, ALKBH1, SORCS3, RSF1, PHYHIP,
CDHR5, SLC16A2, FASLG, AMELY, CLEC5A, TMEM35A, TAF4B, RELA, MYOC, PYGM, TEX13A, ISYNA1, TOB2, KDR, SH3GL2, HADH, NIBAN1, B3GALT1, FBXL7, EPN3, LRP6, FAM131A, COQ8B, TTC33, METTL22,
KRTAP2-3, ZBTB16, B3GALT5, GMEB1, CBY1, NKX2-5, GRK1, PTPN4, IPO13, FAM204A, ZNF282, SCGN, ORAI2, GNAT2, GFOD1, OCM2, CLDN16, ID4, PARP6, KCNE1, CEND1, PRRG2, RPL8, GBX2, CHRM4,
UCP1, EIF4A2, ITIH1, PPWD1, FGF6, TAGLN3, PCP4, ARAP3, GJD3, CARD14, PRND, COMMD10, SCAMP5, SUPV3L1, CACNA1E, CACNA1C, SGSH, HTR6, GRIN2B, GPR50, KL, SLC1A7, PSG2, USP13, SLFN12,
KIF26B, KLHL1, RTL8A, NMBR, CTSD, COX6A2, CDIP1, GORASP2, SPOCK2, WRN, OR12D3, BTG2, RLN1, NEUROG3, PACS1, TAS2R16, RASA2, CDH5, SPMAP2, RRH, KIF17, CLDN14, HERC3, OR1D2, MAPK11,
MSTN, KCNN2, RGS9BP, C1R, SCN3A, RAPGEF3, TAB1, KCNMB1, IL25, PSG6, GPR21, AKTIP, SLC17A4, CPLX3, KCNC1, DYRK1B, ARMCX1, LY6G6C, PRDM12, ARC, DIPK2B, SLC15A3, APBB3, RGS17, DGKI,
ACTL6A, AICDA, JPH2, ATP2A1, ABL2, COL8A2, PRKCQ, CRB1, LOC124904395, CAB39L, GNG4, GH2, APOBEC2, ELF4, SLC9A3, AP3M2, CCRL2, GJD2, PCDHGA9, NPY4R2, CBX4, NGF, PARP11, PRKRA, PSG3,
ELMO3, PRSS8, GLRA1, NSG1, CCN3, PLEKHG3, DNAAF1, DGKB, GPRIN2, CRYBB1, NUBP2, ANXA1, DLK2, HTRA1, ARHGEF15, AQP8, SCGB1A1, MYL2, SERPINI2, TACO1, SERGEF, SSTR4, PSG5, LCN1, OSGIN2,
S1PR5, SEZ6L2, SIGLEC15, MB, GABRB2, MOB3B, BPY2B, TAF2, NEUROG1, CNTN5, NCS1, GRIN2C, TAS2R13, MAGEC3, PCDHB8, DCSTAMP, IL36R, BPHL, GPC1, PLXNB2, CYP27B1, CLIC5, TGFB1I1, NME8, CSNK1E,
PRSS50, RB1, HIKESHI, RCVRN, SH3BP5, KRT76, H4C7, VENTX, TACR3, MRLN, NKX2-1, ALX3, FBXO38, PLD2, PEDS1, OMP, EPHX2, PRDM11, ZFYVE26, KRT9, HDGFL3, EMP1, EGR4, SLC35G2, IKBKB,
IRX4, IL12RB1, ETV3, LDAF1, SSPN, CNMD, THBS3, PDPN, NVL, GPR162, PFKFB3, NPDC1, AK6, REEP2, GHSR, NPPA, BCL3, CNPY3-GNMT, KRT32, POMK, NUCKS1, NTNG2, DSCC1, ZNF816, FRMD4B,
TFDP2, CENPQ, CACNA1A, DNAJC17, CLDN5, WDR73, C5AR2, EDN2, KCNA5, STX5, CALCR, OR1G1, DUSP2, GPR87, MFNG, KAT6A, SPATA7, ITM2A, NEIL1, RNF17, EMC2, CNOT3, AVPR2, INSL6, GFRA4,
TRIB3, TFAP2C, CRYBA2, KMO, HLA-DMB, ZNF112, VAV3, ADNP, FAM107A, NEK11, CHKB, AMOTL2, UNC13A, TULP3, WRNIP1, HTR1A, FGFR2, LOC107987479, CREB1, CCDC30, PCID2, BMP10, LINC02210-CRHR1, RAB43, RNF125,
BTNL3, KCNAB1, BNC2, MAU2, ERCC4, GRAMD2B, PCSK1, FSHB, GPR12, PFKFB2, DSTYK, KRT83, COL4A1, PSG7, CDK7, C1QL1, KCTD17, IRAK4, ICE1, SIRPA, PDE8B, CRABP1, GH1, STEEP1, TDP2,
PRKG1, PDE11A, OR2S2, ADAM11, DYRK4, TCEAL9, ZBTB48, RLBP1, ANO2, CA6, MEGF6, ATG12, SLC13A2, IKZF2, GSPT2, RWDD2A, PHC1, SLC25A17, SLC35A1, PAX4, EDNRA, KCNK1, KLHL2, SPTBN5, SPATA6L,
BMP3, SERHL2, GPR37L1, A4GNT, SCN2B, HERC6, TEX15, CIDEA, SART1, PPP1R17, DCAF13, KLHL35, PANX1, KRT86, MSI1, ZNF35, PLP2, HTR1B, JMJD4, DNAJB9, GCAT, CSHL1, ROGDI, DRD2, PBXIP1,
FBXL18, INSM1, PLA2G2E, GPR27, HAAO, FAM234B, PDE4A, BTK, ADAM8, IFT38, EDC3, TRDN, MC2R, MAGEH1, ZFP36, NCR3, CD6, GK2, TRIM9, SUSD4, DRC11, TSPAN9, PFKFB1, ARMC1, EPAS1,
GRPR, ZYX, OR2F1, TMEM259, CDK3, HPN, DUSP8, CCL7, SPEG, SERPINB9, CCDC106, ZSCAN32, FMR1, SLCO1B1, CYP3A7-CYP3A51P, CHI3L1, SCRT1, TNFSF12, FAM174B, KCND1, ARMCX2, CALM3, OTOR, CTNND1, SH2D2A,
FOLR3, ZNF22, ZNF688, NTAN1, ODR4, MMP24, LYPD1, ADGRB2, PLA2G4C, CSH2, HBP1, SCN5A, NFATC4, ST3GAL5, GPR31, LOC122526780, ARMCX4, MFSD6, CYB561, USP47, HPCA, NECAP1, HMGCS1, FOXJ2, BMP5,
BTG1, MEST, GDPD3, JOSD1, PACC1, GRM4, MAP9, TSPYL2, TMSB15C, FAM90A1, PAX9, STYK1, KIR2DL5A, GPR52, VPS50, PVRIG, HSD17B14, CAMSAP2, TREX2, ACE, MUC16, SLITRK2, ZNF322, LOC128966570, BARX1,
ALOXE3, SIK2, TNFRSF6B, PALM, HTR1E, FZD1, CHRFAM7A, FSCN2, TRAIP, SLC8A2, OPN1MW3, ZNF248, WNT8B, NEURL1, RAP1A, SYNGR4, NALF2, IRF9, DGCR2, USP27X, PNRC1, CASP10, IGFBP5, MYO15A, PPP6R2

Decreased expression (741):
CDC20, TARBP1, IARS2, FASTKD5, ZNF586, CD58, PYCR1, PLEKHJ1, PGAM4, P4HA2, PTPRK, TUBB6, ACOT9, ETFB, LBR, CRYZ, MAPK13, KIF14, SLC25A13, ANKRD10, ABCB6, ZDHHC6, CLTC, PLOD3, NCK2,
MED24, COG7, B4GAT1, PSMD2, LGMN, PIR, TXNRD1, TM9SF2, UGDH, CDK4, TNIP1, TLCD3A, STK25, FBXO7, LASP1, RSU1, KLHL21, IGF2R, NRIP1, POP5, RPIA, CASP3, MACF1, LAGE3, PCCB,
PDCD5, MALT1, THAP11, VAT1, CD320, STMN1, LOC112694756, CNDP2, CASP7, C1GALT1, RXYLT1, SNF8, TMEM147, PUF60, UBE2C, ENDOG, MGST3, SLC5A6, SLC7A5, BLMH, GALE, LRPAP1, CDKN3, WDR7, ARL6IP4,
TRAPPC12, NT5DC2, AFG3L2, EIF3B, AGMAT, PLK1, TCERG1, CDK6, WASHC4, CMC2, IFRD2, PTDSS1, STUB1, DOLK, CRLF3, SNRNP25, GLOD4, PCBD1, ATP5MC1, UQCC1, PPIC, DCTD, UBE3C, SEH1L, DNTTIP2,
DNAJB2, VCP, MAGEA1, TRAPPC8, ASCC3, NDUFA1, DSG2, ECHS1, HSD17B10, TPX2, DRAP1, LARP4, DDB2, CDK5RAP2, SPAG4, MELK, NUDT1, PARP1, HMGA2, SKIC2, ALG6, HDAC2, TCN1, SLIRP, CXCL6,
IGF2BP2, PSMD3, PDCD6IP, GNAI2, PSMG1, CKAP5, IBTK, GIPC1, MAP3K4, RALB, SMARCD2, GNPDA1, HSD17B11, PIP5K1B, DENR, OLA1, GYS1, CHPT1, EPB41L2, XPO1, YTHDF1, UROS, UBA1, NCOA6, BLCAP,
CEP192, GTF2H5, MAPK6, PGM1, CDK1, CDC27, MBNL3, PTTG1, GRSF1, RSAD1, PIP4K2B, MVP, PEPD, XPO6, UTP3, ANP32E, SLC17A9, NFIL3, KIAA0586, MFSD1, KDELR2, DDX46, STXBP2, JPT1, ITGB5,
TRPC4AP, UBE2S, SATB1, RNASE7, CCDC68, PTER, TBC1D3G, PCM1, DLGAP5, CNPY3, LRRC59, CCNA2, GOLGA8A, PACSIN3, PUS1, SNX6, CXXC1, ANXA5, SMC1A, MTCH2, EIPR1, MRPS16, CRTAP, TENT5C, G6PC3,
CEP43, SYNRG, RASSF1, LOC100533997, SNRPF, KIF4A, SLC19A2, ERP29, NOC2L, ATP13A1, ABCC5, GPX2, SCAMP2, NISCH, POLE, CBFB, CST1, RMDN1, SDHB, ATP7B, PROM1, ANXA7, SNRPE, ELAVL1, ADAM10,
ANAPC5, POLR2I, ELOA, HPS5, SNX11, TRIP12, PPM1G, UBE2A, SLAMF1, TBC1D4, KHDC4, TFF1, TMX1, MTIF2, FAM50A, MRPL12, SLC75A1, FXN, AAAS, CAPNS1, HEXIM1, GNG5, TOP2A, CTR9, OXA1L,
TMCO1, USP14, VDAC1, FASTKD1, NRDC, CORO1C, NGLY1, PDCD11, G3BP1, CARMIL1, EML4, SLC20A1, SSNA1, NOLC1, GAA, SLC1A5, NLRP4, QTMAN, TRIM28, NDUFC1, MZT2B, PABPC4, HMGN3, AGPS, LPGAT1,
SLC25A38, COX6B1, SLC35B1, ATXN7L3B, NNT, DNAAF2, TRMT61B, SGPL1, ABHD2, TRAK1, ERO1A, TROAP, PCMT1, TM7SF3, TXLNA, CASC3, MEMO1, TFDP1, ZW10, BLVRA, MRPL16, EGLN1, GMDS, NAT10, HPRT1,
UBE2G2, METTL13, DAPL1, UPF2, ASPSCR1, HOXB7, SLC67A1, UBR7, ALDH1A1, MKI67, SRSF9, ARPC5L, ATP1B1, TSPAN4, RNMT, NSF, HNRNPR, MDN1, UCK2, DAG1, GET1, PTP4A2, PLCB3, SLC16A3, DCPS,
CBX3, MAPKAP1, TDP1, BNIP3, EHBP1, CLPB, CTNNAL1, STX17, SH3BGRL3, NEK9, TMEM50A, LAMTOR2, SHQ1, P4HA1, CDCA3, LAS1L, TBC1D19, ADO, PSMB1, SORT1, NME1, MAGEA12, UPF3A, PPP1R14B, ZSCAN5A,
RAB5IF, NAV3, PSMD14, ALDH18A1, POLR1A, HACD3, EVL, PSAT1, S100PBP, RCN3, MLEC, XK, POLA2, MORC4, NPLOC4, SLC25A10, PPP2R3C, TOMM70, EXTL2, IMPA2, TXNL1, RPAP3, HMGB2, SPTBN1, CENPM,
CAPN7, ANO10, RHOC, HOXC10, TPM1, NSD2, GSTA4, FARP2, HMG20B, TBC1D12, PXMP2, SLC43A1, CENPA, COX17, NFS1, RCC1L, KPNA2, PROS1, TDG, PPARG, HNRNPM, ARL6IP1, SLC2A8, UTP20, SLC4A1AP,
COLGALT1, SLC39A6, LSM4, COX11, KLF11, MAN1A1, GPS1, GUF1, ABTB2, GALNT2, XYLT2, XPNPEP1, BUB3, GALNT1, AP1B1, KIDINS220, SIGMAR1, PMPCA, SEMA4D, MKNK1, PPP1CC, RBBP7, GAK, EEIG1, NDUFS2,
UGCG, KEAP1, TRAK2, GRWD1, ANKRD17, CSTF2, PSME2, HSPBP1, NBAS, DPY19L1, THOC1, IMPDH1, BCCIP, CCND1, NAE1, SNX17, TSEN2, ECHDC1, RFK, DPP3, FBXL4, PPA2, CERS6, YTHDF2, PCNA,
ABHD10, MRPL42, CAPRIN2, ABCA7, NPEPPS, HNRNPA2B1, ODAM, HMOX1, ERBB2, ANXA6, LSM6, TFCP2, YWHAQ, TMBIM6, PYGL, ZNF556, CRAT, RNF220, LONP2, CEP83, FKTN, PITX1, MYRIP, HKDC1, PPM1H,
MRPL23, WASHC3, HNRNPU, AGTPBP1, MAT2A, CHMP1A, COMMD3-BMI1, SLC25A6, MID1IP1, OFD1, CHST11, TRPV2, PGAP2, WASF3, RETREG3, PCTP, TIMM13, ENTPD6, DUS1L, ATP5F1A, AATF, CDCA8, NARS1, PIP4K2A, NDUFV1,
HDAC1, RHOBTB1, ZBTB24, BLOC1S1, KDSR, ISCA1, NDUFAF4, ENOSF1, PCBP4, COX15, UBE2K, TMED9, SGPP1, NIT2, TUBB4B, DARS1, PEBP1, URM1, DUSP10, WDR18, TFF2, TMEM38B, ENOPH1, NUDC, VAPA,
LOC128031832, MAGEA2B, SETX, KIF13B, PRC1, CDKN2B, RTCA, ATP13A2, DDX54, TASOR, PWP1, PKIG, KDM1A, PARP4, SLC35A5, CHKA, NEDD8, GCN1, GABPA, SSH1, KIZ, PPP1CA, TPK1, CXCL5, MPHOSPH9,
BOLA2B, PIH1D1, TUBG1, GDPD5, FNBP4, DDX39B, MMD, SOCS6, PSMA3, CYBA, AK4, NDC1, NASP, SELE, PSME1, POU4F1, BCLAF1, DNAJC9, RPS6KA1, NAP1L4, SLC6A14, SGCB, HADHA, STAU1, HGS,
SEC61A1, PDHA1, FAM3A, NAA10, TECR, COX6A1, PHB1, SPTAN1, PLAC8, TMEM268, BRCC3, SAP30, LAD1, TOP2B, CLCN3, IRF3, VSNL1, RASAL2, HMGN1, FTSJ3, LYPLA1, RPS27L, PHF21A, PSMG2, ATP6AP1,
CSE1L, MRPL19, MTG1, ANP32B, PRRG1, KDELR1, WDCP, AKR1C3, ESYT1, HERC1, PPARGC1A, PDZK1, SMYD2, ALX1, CD164, ACSL5, S100P, SS18L2, CARM1, NUBPL, DENND5B, SEPTIN11, TXLNG, PPP3CC, CMTM6,
MICAL1, GCLM, GCNT3, PLCB4, GATA4, EMD, KIFC1, HAS2, LOC124907782, ARMC6, MARCKSL1, ATMIN, SEM1, RPS26, SIAH2, CYB561D2, RBM14-RBM4, XPOT, KLC1, DOLPP1, NUP43, ICAM3, BECN1, G3BP2, SLC4A2,
GPATCH1, PIGG, PTPN11, AOX1, LRRC31, CSK, SACM1L, CAPRIN1, CTSC, IGFLR1, MNDA, PMS1, TATDN2, PPFIBP2, ZBTB32, CCNF, ATG9A, CCT3, PPP1R11, SSR1, C2CD5, TARBP2, LIMA1, WDR77, HNRNPAB,
FAT1, FERMT1, PIGT, RAI1, RFX7, HSP90B1, UQCRH, SBNO1, COA3, PLAT, MDH1, ANXA10, PCBP1, USP9X, GNPAT, CD5L, ZNF660-ZNF197, SON, GASK1B, SMAD2, CGREF1, PRPS2, PAICS, COIL, ABHD14A,
HNRNPF, EBNA1BP2, RHOB, BAHCC1, MSL1, LARS2, RIOX1, TUBB2A, KDM4C, KIF3B, BTN3A2, AIFM1, WRAP53, PPP6R1, SMARCA4, LYPLA2, FSCN1, ENTREP3, DARS2, BATF3, HSPD1, CCL13, HSPB1, REPS2, PSMD6,
AKAP11, RPP40, ACTN4, TACC3, TMOD3, UBXN8, MAB21L2, ADAR, CEACAM5, ALG3, SNRPC, CENPX, SLC2A1, SGTA, ELL2, ACTA2
